influenza A_mouse_spleen, 0 days post-infection_GSE57454_microbe:317
Mus musculus, Enrichr library Microbe Perturbations from GEO

Study: GSE57454
Set type: genes differentially expressed after infection
Resource: http://www.ncbi.nlm.nih.gov/geo/

Up-regulated or higher (324):
Ier3, Egr1, H3c8, Atp5if1, Ctse, H3f3b, Gadd45a, Plaat3, Zfp36l1, Dctn3, Oser1, Tubb5, H4c2, Ncoa4, S100a8, Cd63, Mki67, Psme3, Plk2, Stk17b, H3c11, Atp6v0c, Rhag, Cd69, Sdhaf1,
H3c6, Slc7a5, Ghitm, Ahsp, Wbp2, Cks1b, Rhob, Gch1, Adipor1, H2-DMa, Fbxo30, Bex3, Dusp10, Mir692-1, Vdac1, Alas2, Tubb2a, Prdx2, Tfdp2, Top2a, Rpl8, Atp6v1f, Cdca3, Hnrnpa1, Epb41,
Pole3, Gpr65, Ifngr1, Gm5643, Bcl2a1d, Gypa, Ing3, Ctla2a, Anapc13, Nr4a1, Tgif1, H3c10, Bhlhe40, H4c14, H4c3, Ptger4, HIST1H2AP, Ube2h, Tuba1b, Ppbp, Dnajc8, H2ac25, Nfil3, Ca1, Herpud1,
Ear12, Park7, Metap2, Selenow, H4c9, Ear6, Plek, Tent5c, Pqbp1, Tfrc, H2ac19, Med7, Snhg5, Ets2, Rhd, Snora3, Ptgs2, Ybx3, Mif, Klf6, Ccrl2, St3gal5, Tipin, Gm7334, Slc43a3,
Tspan8, Tuba1c, Bcl2l1, Ube2v1, Xpo7, Atf3, H2bc14, Creg1, Cks2, Tmcc2, Arl4a, Smc2, Dusp6, Yeats4, D8Ertd738e, Sla, Spty2d1, Erh, Otub1, Gstm5, H2-Oa, Ftl1, Srgn, C1qc, Pcyt1a,
Nfkbia, Ngp, Grina, Btg1, Vopp1, Prg2, Vps25, Prdx6, Syf2, Tex30, Gclm, Blvrb, Gem, Slc3a2, Plaur, Cpox, Capns1, Nt5c3, Cd83, Cox6b2, H2bc9, Ear10, Txnip, 1110004F10Rik, Irf4,
Fundc2, Atp6v0d1, Rnps1, Egr2, Ear1, Orc6, Ccna2, H2bc7, Cxcl2, Knl1, Cap1, H2ac10, Rnf113a2, H2ac18, Etfb, Kel, H3c3, Got1, Trim25, Vcam1, Ube2c, Tnfaip3, Psmb6, Rs5-8s1, Atf4,
Cxcr4, Bpgm, Zbed3, Mpc2, Fam107b, Nabp2, H2ac15, Pcna, Rrm1, Cmas, Irs2, Rab30, Btnl10, Ptp4a1, Zmat2, Rnf125, Ccnb2, Prxl2a, Lilrb4b, H1f2, Bsdc1, Rasgef1b, Fam204a, Gabarapl1, Gm6682,
Wbp11, Ifrd1, Cldn13, Rbm3, S100a9, Ifitm2, Sf3a2, Gm13363, Ptpn22, Eif1, Btg2, Cd82, Urod, Hmgb2, Mns1, Zbtb10, Etf1, Stom, Sik1, Cenph, Ubb-ps, Aif1, Lmnb1, Ltf, Pabpc1,
Glrx5, Il1b, Gpx1, Ccndbp1, P2ry10, Cdr2, Aldh1a1, H2bc23, Isg20, Stmn1, Lgals9, Arrdc3, Gramd2b, H4c4, Ermap, Nudt4, Rnf19a, Fis1, Myc, H4c1, Gnl3, H2ac23, Ca2, Bcap29, Ddit3,
Fech, Ranbp1, H2bc13, H1f5, Trim10, Bnip3l, Cenpk, Tlk1, Ppp1r15a, Hp, Larp7, Cdkn3, Epb42, Pnp2, Snrpa1, Trib1, Rrm2, Gtf2b, Lcn2, Calm3, Tifa, Manea, Mmp8, Map1lc3b, Ypel4,
Anp32e, Il1r2, Aqp1, Cops2, Gda, Vps37b, Smndc1, H2ac7, Syce2, Tmed4, Slc4a1, H3c14, Cytip, Birc5, Smad7, Rgs1, Cirbp, Tstd2, Pigq, Dnajb4, Ccr7, Rbm8a, H2ac21, Vamp2, Ube2s,
Dusp1, Slc25a37, Mkrn1, Odc1, Rsad2, Phlda1, Maff, Snca, Naa50, Cpeb4, Hnrnpa1l2-ps2, E2f8, Ctla4, Gpr171, Spta1, Zfp36l2, Cd36, Dazap2, Klf1, Ciart, Hemgn, Sesn1, H3c2, Camp

Down-regulated or lower (276):
Khdc4, Ltap1, 5730408K05Rik, 6330407A03Rik, 9530009G21Rik, 9930111J21Rik2, A130014H13Rik, Washc4, A630001G21Rik, Actr3, Add3, Agfg1, Ahsa2, AI503316, Aim2, Akap8, Angptl1, Apobec3, Arhgdib, Arid4a, Art2b, Ash1l, Atf7ip, Atp11b, Atp2b1,
Atrx, Samtor, Baz1a, Baz1b, Bclaf1, Birc6, Bnip2, Brwd1, Caprin1, Casd1, Casp8, Cbfb, Ccnd2, Cd22, Cd27, Cd38, Cd48, Cd52, Cd53, Cd55, Cd79b, Cdk13, Celf1, Cept1, Cert1,
Cflar, Chd2, Chordc1, Chst3, Clec2d, Clk1, Clk4, Cmah, Cnot1, Cnot4, Cpsf6, Cr2, Creb1, Cyb561a3, D130062J21Rik, Dctn5, Ddx17, Ddx5, Ddx6, Dgka, Dnaja1, Dnajc7, Dock10, Dock11, Dynll1,
Eef1a1, Eif4a2, Eif4g2, Ep300, Erdr1x, Fam111a, Far1, Fbxl14, Fchsd2, Fndc9, Fubp1, G530012D18Rik, Gbp9, Gigyf2, Gimap3, Gimap4, Gimap6, Gimap7, Gimap9, Gm10825, Atp6-ps, Zfp992, Gm15455, Gm5148, Gm5431,
Gvin4, Gpr18, Gtf2a1, H2-K1, H60b, Hhex, Hmgn1, Hnrnpa2b1, Hnrnph1, Hnrnph3, Hnrnpu, Hsp90b1, Hspa8, Hsph1, Huwe1, Idnk, Ifi203, Igkv6-23, Ikzf1, Ikzf3, Insyn2b, Itsn2, Iws1, Kbtbd11, Kcnj13,
Kcnrg, Kdm5a, Klf2, Kmt2a, Kmt2c, Kmt5b, Krtap5-3, Lbh, Lcor, LOC433053, Lpgat1, Lrch3, Ltb, Luc7l2, Luc7l3, Lyst, Macf1, Malat1, Mat2a, Mcl1, Mdm4, Med13, Mir207, Mir703, Mis12,
Ms4a1, Ms4a6b, mt-Co2, Mtf2, Mycbp2, Nabp1, Nckap1l, Ncor1, Nktr, Nsd1, Nufip2, Ogt, Orm2, Papola, Papolg, Pgap1, Phf20l1, Phip, Phxr4, Pnn, Pou3f1, Ppp1r12a, Ppp4r3b, Prpf4b, Prpf38b,
Prrc2c, Psg23, Pten, Ptpn6, Ptprc, Pum2, Ifi209, Ralgps2, Rbm12b2, Rbm25, Rbm26, Rbm39, Rbm4, Rbm5, Rn4.5s, Rnase6, Snord3b4, Rock1, Rpl30, Rpl34, Rplp2, Rps17, S100a10, Samd9l, Samhd1,
Sbno1, Sell, Serinc3, Serinc4, Serpinb1a, Setd5, Sf3b1, Sfpq, Shisa5, Shprh, Sike1, Slamf1, Slc4a7, Slc9a7, Slfn2, Smg1, Snapc3, Snora30, Snora31, Snora75, Snord104, Snord14e, Snx2, Sp100, Srcap,
Srsf1, Srsf10, Srsf2, Srsf7, Ss18, Ssbp1, Stap1, Stk38, Strbp, Supt20, Swap70, Syvn1, Tasor, Tbrg3, Tgfbr1, Tgtp1, Thoc2, Tial1, Tnfaip8l2, Tlr1, Tm9sf3, Tmem161b, Tmem87a, Tmsb4x, Tnfrsf13c,
Tnrc6a, Tpm4, Tpt1, Trim30a, Trim34a, Trip12, Tut4, Ube3a, Uchl4, Usp8, Wnk1, Wtap, Xist, Xkrx, Zc3h11a, Zc3h7a, Zfc3h1, Zfp207, Zfp59, Zfp831, Zfp87, Zfp873, Zfr, Zmym2, Zmym5,
Zfp638
